Gene set: CRCGN016_MCF10A.TP53.M_24H:G09
Species: Homo sapiens
Database: Harmonizome dataset Carcinogenome Chemical Perturbation Carcinogenicity Signatures
Description: 4,4'-methylene-bis(2-chloro?aniline) 10.88 um perturbation at 24 h in MCF10A.TP53.M (Carcinogenome)
Set type: small molecule perturbation
Association: gene-small molecule perturbation associations by differential expression of gene following small molecule perturbation
Measurement: gene expression by L1000 assay

Increased expression (16):
SNAP25, CASP2, CIAO3, ACAA1, CNRIP1, COMP, SPAG4, NUTF2, RIC8A, SSR3, NFS1, SIRT3, HNRNPL, MRPS15, WDR76, ERGIC2

Decreased expression (16):
- HMG20B (high mobility group 20B)
- RPIA (ribose 5-phosphate isomerase A)
- TEX10 (testis expressed 10)
- TM9SF3 (transmembrane 9 superfamily member 3)
- HSPA8 (heat shock protein family A (Hsp70) member 8)
- SGK1 (serum/glucocorticoid regulated kinase 1)
- ENOPH1 (enolase-phosphatase 1)
- DNMT1 (DNA methyltransferase 1)
- CCNB1 (cyclin B1)
- TRIM36 (tripartite motif containing 36)
- NRIP1 (nuclear receptor interacting protein 1)
- RBM15B (RNA binding motif protein 15B)
- RALGDS (ral guanine nucleotide dissociation stimulator)
- MFSD12 (major facilitator superfamily domain containing 12)
- CIAPIN1 (cytokine induced apoptosis inhibitor 1)
- MUC6 (mucin 6, oligomeric mucus/gel-forming (gene/pseudogene))
